Organism: Homo sapiens
Source: Harmonizome dataset Tahoe Therapeutics Tahoe 100M Perturbation Atlas
Set type: drug perturbation
Association: gene-drug perturbation associations by differential expression of gene following drug perturbation
Measurement: gene expression by RNA-seq

Increased expression (100):
- NFAT5 (nuclear factor of activated T cells 5)
- HSP90AA1 (heat shock protein 90 alpha family class A member 1)
- SYT1 (synaptotagmin 1)
- RPS6 (ribosomal protein S6)
- TNS3 (tensin 3)
- NKD1 (NKD inhibitor of Wnt signaling pathway 1)
- RPS12 (ribosomal protein S12)
- EEF2 (eukaryotic translation elongation factor 2)
- ITPR2 (inositol 1,4,5-trisphosphate receptor type 2)
- SRRM2 (serine/arginine repetitive matrix 2)
- FTH1 (ferritin heavy chain 1)
- LMO7 (LIM domain 7)
- DCBLD2 (discoidin, CUB and LCCL domain containing 2)
- RPS3 (ribosomal protein S3)
- EZR (ezrin)
- INTS6 (integrator complex subunit 6)
- AKAP9 (A-kinase anchoring protein 9)
- HSP90AB1 (heat shock protein 90 alpha family class B member 1)
- SVIL (supervillin)
- MGAT5 (alpha-1,6-mannosylglycoprotein 6-beta-N-acetylglucosaminyltransferase)
- RPL26 (ribosomal protein L26)
- YAP1 (Yes1 associated transcriptional regulator)
- RPL37A (ribosomal protein L37a)
- RICTOR (RPTOR independent companion of MTOR complex 2)
- CEMIP2 (cell migration inducing hyaluronidase 2)
- DST (dystonin)
- SLC38A2 (solute carrier family 38 member 2)
- PTPN14 (protein tyrosine phosphatase non-receptor type 14)
- MED13 (mediator complex subunit 13)
- ROBO2 (roundabout guidance receptor 2)
- SETD5 (SET domain containing 5)
- MBNL2 (muscleblind like splicing regulator 2)
- ZNF638 (zinc finger protein 638)
- EFNB2 (ephrin B2)
- YBX1 (Y-box binding protein 1)
- PDLIM5 (PDZ and LIM domain 5)
- SON (SON DNA and RNA binding protein)
- PIBF1 (progesterone immunomodulatory binding factor 1)
- SMAD3 (SMAD family member 3)
- JMJD1C (jumonji domain containing 1C)
- IGF2BP2 (insulin like growth factor 2 mRNA binding protein 2)
- TBC1D8 (TBC1 domain family member 8)
- DSPP (dentin sialophosphoprotein)
- RPS17 (ribosomal protein S17)
- HIVEP2 (HIVEP zinc finger 2)
- HNRNPA1 (heterogeneous nuclear ribonucleoprotein A1)
- BPTF (bromodomain PHD finger transcription factor)
- ANXA2 (annexin A2)
- TTC17 (tetratricopeptide repeat domain 17)
- HERC4 (HECT and RLD domain containing E3 ubiquitin protein ligase 4)
- HUWE1 (HECT, UBA and WWE domain containing E3 ubiquitin protein ligase 1)
- MAGI3 (membrane associated guanylate kinase, WW and PDZ domain containing 3)
- GOLGB1 (golgin B1)
- WNK1 (WNK lysine deficient protein kinase 1)
- ASPH (aspartate beta-hydroxylase)
- GBE1 (1,4-alpha-glucan branching enzyme 1)
- RPL7 (ribosomal protein L7)
- PNN (pinin, desmosome associated protein)
- SFPQ (splicing factor proline and glutamine rich)
- PPP6R3 (protein phosphatase 6 regulatory subunit 3)
- ATXN1 (ataxin 1)
- PRRC2C (proline rich coiled-coil 2C)
- MAN1A1 (mannosidase alpha class 1A member 1)
- ASAP1 (ArfGAP with SH3 domain, ankyrin repeat and PH domain 1)
- ARIH1 (ariadne RBR E3 ubiquitin protein ligase 1)
- BRD2 (bromodomain containing 2)
- VMP1 (vacuole membrane protein 1)
- EIF4B (eukaryotic translation initiation factor 4B)
- ESYT2 (extended synaptotagmin 2)
- ETNK1 (ethanolamine kinase 1)
- LRBA (LPS responsive beige-like anchor protein)
- TTC3 (tetratricopeptide repeat domain 3)
- USP47 (ubiquitin specific peptidase 47)
- TRIO (trio Rho guanine nucleotide exchange factor)
- KLF12 (KLF transcription factor 12)
- TAS2R14 (taste 2 receptor member 14)
- HSPA8 (heat shock protein family A (Hsp70) member 8)
- ZBTB20 (zinc finger and BTB domain containing 20)
- FAT1 (FAT atypical cadherin 1)
- MSN (moesin)
- RCOR1 (REST corepressor 1)
- AKAP13 (A-kinase anchoring protein 13)
- FYN (FYN proto-oncogene, Src family tyrosine kinase)
- PRPF8 (pre-mRNA processing factor 8)
- SEMA3A (semaphorin 3A)
- MT2A (metallothionein 2A)
- RPS23 (ribosomal protein S23)
- RUNX1 (RUNX family transcription factor 1)
- TOX3 (TOX high mobility group box family member 3)
- MYCBP2 (MYC binding protein 2)
- PKM (pyruvate kinase M1/2)
- RABGEF1 (RAB guanine nucleotide exchange factor 1)
- RERE (arginine-glutamic acid dipeptide repeats)
- AKAP12 (A-kinase anchoring protein 12)
- ZSWIM6 (zinc finger SWIM-type containing 6)
- RPS6KA3 (ribosomal protein S6 kinase A3)
- FNIP1 (folliculin interacting protein 1)
- DOCK4 (dedicator of cytokinesis 4)
- RACK1 (receptor for activated C kinase 1)
- ITPRID2 (ITPR interacting domain containing 2)

Decreased expression (100):
- PTMA (prothymosin alpha)
- CCND1 (cyclin D1)
- SDK1 (sidekick cell adhesion molecule 1)
- KRT18 (keratin 18)
- TMSB10 (thymosin beta 10)
- KRT8 (keratin 8)
- ACTG1 (actin gamma 1)
- RPS24 (ribosomal protein S24)
- ANLN (anillin, actin binding protein)
- TOP2A (DNA topoisomerase II alpha)
- TPT1 (tumor protein, translationally-controlled 1)
- MKI67 (marker of proliferation Ki-67)
- PGK1 (phosphoglycerate kinase 1)
- HMGB1 (high mobility group box 1)
- H1-0 (H1.0 linker histone)
- NUCKS1 (nuclear casein kinase and cyclin dependent kinase substrate 1)
- EGR1 (early growth response 1)
- AHNAK (AHNAK nucleoprotein)
- MYL12B (myosin light chain 12B)
- KPNB1 (karyopherin subunit beta 1)
- SLC2A3 (solute carrier family 2 member 3)
- ARL6IP1 (ARL6 interacting reticulophagy regulator 1)
- RPL34 (ribosomal protein L34)
- SMC4 (structural maintenance of chromosomes 4)
- RBP1 (retinol binding protein 1)
- TMSB4X (thymosin beta 4 X-linked)
- RPL35A (ribosomal protein L35a)
- HMGA1 (high mobility group AT-hook 1)
- SCD (stearoyl-CoA desaturase)
- S100A6 (S100 calcium binding protein A6)
- HSPA5 (heat shock protein family A (Hsp70) member 5)
- TUBA1B (tubulin alpha 1b)
- SLC1A5 (solute carrier family 1 member 5)
- RAD21 (RAD21 cohesin complex component)
- TUBB (tubulin beta class I)
- RPS21 (ribosomal protein S21)
- DIAPH3 (diaphanous related formin 3)
- SKAP1 (src kinase associated phosphoprotein 1)
- HNRNPA2B1 (heterogeneous nuclear ribonucleoprotein A2/B1)
- RPLP0 (ribosomal protein lateral stalk subunit P0)
- HMGB2 (high mobility group box 2)
- ABLIM1 (actin binding LIM protein 1)
- KLF10 (KLF transcription factor 10)
- TMEM123 (transmembrane protein 123)
- ARRDC3 (arrestin domain containing 3)
- TPX2 (TPX2 microtubule nucleation factor)
- IER3 (immediate early response 3)
- IMMP2L (inner mitochondrial membrane peptidase subunit 2)
- CENPF (centromere protein F)
- PERP (p53 apoptosis effector related to PMP22)
- RAD51B (RAD51 paralog B)
- S100A4 (S100 calcium binding protein A4)
- HNRNPK (heterogeneous nuclear ribonucleoprotein K)
- EPCAM (epithelial cell adhesion molecule)
- TPM4 (tropomyosin 4)
- PDGFA (platelet derived growth factor subunit A)
- ANKRD10 (ankyrin repeat domain 10)
- RPL27A (ribosomal protein L27a)
- HNRNPD (heterogeneous nuclear ribonucleoprotein D)
- PDE4D (phosphodiesterase 4D)
- CBX3 (chromobox 3)
- SLC25A36 (solute carrier family 25 member 36)
- GNAS (GNAS complex locus)
- DEK (DEK proto-oncogene)
- TUBA1C (tubulin alpha 1c)
- MYL12A (myosin light chain 12A)
- MT1X (metallothionein 1X)
- TIPARP (TCDD inducible poly(ADP-ribose) polymerase)
- HNRNPU (heterogeneous nuclear ribonucleoprotein U)
- DUSP6 (dual specificity phosphatase 6)
- FHIT (fragile histidine triad diadenosine triphosphatase)
- KHSRP (KH-type splicing regulatory protein)
- ADGRL2 (adhesion G protein-coupled receptor L2)
- SDC4 (syndecan 4)
- RPL6 (ribosomal protein L6)
- KHDRBS1 (KH RNA binding domain containing, signal transduction associated 1)
- FLNB (filamin B)
- RRM2 (ribonucleotide reductase regulatory subunit M2)
- LRMDA (leucine rich melanocyte differentiation associated)
- SLC5A3 (solute carrier family 5 member 3)
- SYNCRIP (synaptotagmin binding cytoplasmic RNA interacting protein)
- MYO1D (myosin ID)
- SLC25A5 (solute carrier family 25 member 5)
- RPL4 (ribosomal protein L4)
- FOSL1 (FOS like 1, AP-1 transcription factor subunit)
- EIF2S3 (eukaryotic translation initiation factor 2 subunit gamma)
- NIPSNAP2 (nipsnap homolog 2)
- APCDD1 (APC down-regulated 1)
- IRF2BP2 (interferon regulatory factor 2 binding protein 2)
- CSE1L (chromosome segregation 1 like)
- OSBPL3 (oxysterol binding protein like 3)
- XPO7 (exportin 7)
- OXR1 (oxidation resistance 1)
- PTTG1IP (PTTG1 interacting protein)
- VDAC1 (voltage dependent anion channel 1)
- ASPM (assembly factor for spindle microtubules)
- IGF1R (insulin like growth factor 1 receptor)
- ACTN4 (actinin alpha 4)
- ITGB4 (integrin subunit beta 4)
- RPLP1 (ribosomal protein lateral stalk subunit P1)

Set: TAK-901_SW480
TAK-901 perturbation in SW480 cell line (Tahoe Therapeutics)
